Gene list: MYLK knockdown 96h HEPG2
Species: Homo sapiens
Database: Enrichr library L1000 Kinase and GPCR Perturbations
Set type: genes differentially expressed after knockdown, knockout, mutation or overexpression of the named gene
Resource: https://clue.io/

Up-regulated or higher (300):
ABCA3, ABCB11, ABCC10, ABCC3, ABCC8, ABL2, ACHE, ACKR5, ACSM1, ACTA2, ADAM20, ADAM22, ADAMTSL4, ADGRD2, ADRA1B, AGGF1, AGXT, ALPI, AMELX, AMN, ANKS1B, AP4S1, APOC3, ASPA, ATP5F1D,
BBS10, BCAT2, BCL10, BECN1, BEGAIN, BIN3-IT1, BIRC7, C11ORF48, C8B, CA5A, CA6, CADM4, CALCA, CARD8, CCDC40, CCT8L2, CD19, CD1C, CDH20, CDHR5, CDON, CELF3, CFHR2, CGREF1, CHP2,
CHRNA10, CHST8, CLSTN3, CNR1, CNTFR, COMP, COX7C, CRAT, CTBS, CXCR2, CYLC1, CYP2A7P1, CYP2D6, DAB1, DDX51, DFFB, DIAPH2, DIPK2B, DMAC2L, DNAAF8, DPF3, DRD2, DRICH1, EAPP, EDN2,
ELAC1, EPB41L5, ERCC8, ESR1, EWSR1, EXOC2, EXTL1, EYA4, FAM204A, FARP2, FBXO41, FLT4, FMO5, FOXD3, FOXN3-AS2, FRAS1, FRS3, GBX1, GDF2, GEMIN8, GJA3, GLI3, GLYAT, GNB1, GPATCH1,
GPATCH2L, GPR35, GPR4, GRIA1, H2AC15, H2BC4, H2BC5, H2BC6, HAPLN1, HAUS6, HBB, HCFC1, HDAC3, HEBP1, HELZ, HES2, HLA-C, HMGCL, HNF4A, HNRNPUL1, HPS6, HSD17B8, HSF2, IBA57, INHBE,
INPP4B, INTS11, ITPK1, KCNA10, KCNA2, KCNQ3, KDM4B, KHK, KHNYN, KIAA0753, KIF5A, KLHL1, KPLCE, KRI1, LAMA1, LARP4B, LGALS4, LLGL2, LOC100129648, LOC100131298, LOC100506571, LPAR1, LRP3, LY6G5C, MADCAM1,
MAGEL2, MAP4K4, MAPK11, MCF2, MCF2L2, METTL2B, MGAT3, MRPL16, MRPL4, MRPS12, MTF2, MVK, MYCL, MYH13, NECAB2, NEU2, NEU3, NEUROD6, NOP56, NR5A2, NUBPL, ODAD2, OLFM1, OPA3, OPRPN,
OR12D3, OR5I1, OR7C1, OR7E24, OXCT2, P2RY1, PADI3, PAOX, PARG, PCDHA3, PCDHA5, PDCD5, PDX1, PFKFB4, PKLR, PKN2, POM121L2, POU3F2, POU6F1, PPARG, PPP1R12B, PPP1R17, PRAMEF10, PRDM1, PRKCH,
PRORP, PROX1, PRR34, PSAT1, PSME2, PTEN, PTTG3P, PWAR5, RAB26, RAB3GAP2, RABEP1, RAI1, RARS1, RASL11B, RBM26, RDH8, RFXAP, RIDA, RING1, RMI1, RNASEH1, RNF187, RO60, RPL10A, RPL23AP53,
RPL28, RPL9, RPRM, RPS14P3, RPS19, RPS29, RPS3A, RPS4X, S1PR2, SAMD14, SARDH, SARS1, SCNN1B, SEL1L, SEPTIN9, SERPIND1, SIGLEC5, SIK2, SIRT5, SLC22A7, SLC25A6, SLC26A1, SLC38A3, SLC9A3, SLITRK5,
SMAD5, SMU1, SNX17, SOX2, SPATA6, SPN, SRGAP3, SSTR4, SSX2IP, SSX7, STAMBPL1, SUMO3, SUPT4H1, SYBU, SYMPK, TAF5L, TAF7L, TAS2R14, TBCD, TCP10L, TEKT2, TFR2, THAP9, TLE1, TLE6,
TM7SF2, TMEM120B, TMSB4Y, TOM1L2, TOMM70, TRANK1, TUT1, UCHL5, UGGT1, UGT2B15, ULBP1, VAV3, VPS4B, WSCD1, ZBTB1, ZFYVE9, ZIM2, ZNF136, ZNF480, ZNF518A, ZNF614, ZNF696, ZNF768, ZNF839, ZSCAN12

Down-regulated or lower (300):
ABCC1, ABCC2, ABCD2, ACAA2, ACAP2, ADAT1, ADIPOR1, ADRB2, AHCYL1, ALG3, ALG5, ALOX12P2, ANXA13, AOC2, AOPEP, APBB1, APEX1, AQP6, ARHGEF40, ARL8B, ASH1L, ASIC3, ATOSB, ATP10D, ATP2A2,
ATP6V0D1, ATP8B4, ATXN8OS, BANF1, BAZ1A, BRMS1, C1QL1, CACNG5, CAPN1, CARD14, CASKIN2, CAT, CC2D2B, CDC14A, CDC25A, CDKN2A, CEMIP2, CENPT, CEP76, CETN3, CHD3, CHD9, CHMP2B, CHRNA4, CLDN18,
CLUHP3, CMKLR2, CNMD, COL17A1, CPNE6, CPT1A, CRMP1, CRYBB2P1, CT62, CTAGE11P, CXCL2, CYREN, DAZL, DCAF1, DCAF10, DDX23, DENND6B, DHX34, DICER1, DKFZP434C153, DNAJC9, DNM1, DOCK5, DOCK6, DPEP3,
DRD4, DSG2, DST, DUSP10, DUSP21, DVL3, DYNC1LI1, E2F4, EED, EEIG1, ENTPD4, EPCAM, ERGIC3, ERP44, EXO1, EXOC7, F2RL2, FEZF2, FGD6, FGF23, FLJ13224, FMO6P, FN1, FN3KRP, FOSL2,
FOXL1, GABARAPL2, GABRA3, GABRG3, GAL3ST4, GALNT6, GCFC2, GET3, GJA4, GP5, GPR107, GPR132, GPR25, GPR68, GSDMD, H2BC3, H3C3, HCRT, HCRTR1, HERC3, HEYL, HIC1, HMGXB3, HOXB6, HOXD9,
HPRT1, HSD17B14, HSPB8, HTR7P1, HYAL2, ICAM2, IGH, IGHV5-78, INSR, IPPK, ITIH5, ITPR3, JADE2, KCNH1, KCNH6, KCNK7, KIAA0408, KIFC3, KLHL21, KPNA6, KRT38, LAX1, LCAT, LDHAL6B, LDOC1,
LOC282997, LOC51145, LOC57399, LOC92249, LRRC3, LRRC8E, LUZP1, LYZL6, MAPKAPK2, MC1R, ME1, MED21, MEPE, METTL9, MS4A2, MUSK, MVP, NCOA4, NDEL1, NHLRC2, NIN, NMRK2, NOCT, NOL6, NOX5,
NPRL3, NR2E3, OLFML2B, ONECUT2, OR1F2P, OR1G1, OR7E36P, OR7E47P, OTUD7B, P3H1, PCBP3, PCMT1, PCNA, PDE3A, PDE7B, PDGFB, PDGFRL, PERP, PGLYRP1, PLA2G2E, PLEKHB2, PLEKHM2, PLK3, PLSCR3, POMT2,
POSTN, POU3F3, PPP1R3A, PPP1R3D, PRELP, PRKRA, PRNP, PRO2964, PRR11, PSG11, PSMB6, PSMD11, PSMD4, PTK6, PTPRJ, PTPRS, PVR, PYGO1, RAD51D, RASL12, RBBP8, RBM12B-AS1, RFX3, RHBDL1, RNASEH2A,
RNF114, RNF6, RPA2, RPIA, RPL35A, RPN2, RTCB, S100A4, SAA3P, SBSPON, SCAND1, SCIN, SCN2B, SEMA4F, SERINC1, SERINC3, SGCD, SHC1, SLC16A8, SLC22A8, SLC25A40, SLC25A42, SLC35F6, SLC7A6, SMG6,
SMPDL3B, SMURF1, SNTB2, SP3P, SPAG9, SRF, SSTR5, ST8SIA3, STK25, STMN4, STT3A, SUZ12, SYK, TAOK2, TATDN2, TCN2, TCP10L3, TK1, TMEM121, TMEM184B, TMEM8B, TNFSF8, TRAM2, TRIM48, TRPC7,
TUG1, TYMS, UBA52, UBE3A, UBE3C, UBQLN3, UTP6, VAMP3, VAT1, VDR, VPS33B, WASHC4, WNT2B, XYLB, YJU2B, YWHAQ, ZBTB39, ZDHHC17, ZNF142, ZNF273, ZNF343, ZNF442, ZNF512B, ZNF550, ZZEF1
